# BRD-A19500257_geldanamycin_A375_24_h_3.33_um

Organism: Homo sapiens
Source: Harmonizome dataset LINCS L1000 CMAP Signatures of Differentially Expressed Genes for Small Molecules
Set type: small molecule perturbation
Association: gene-small molecule associations by differential expression of gene following small molecule perturbation
Measurement: gene expression by L1000 assay

Increased expression (143):
- 1060P11.3
- ACKR3 (atypical chemokine receptor 3)
- ACSF2 (acyl-CoA synthetase family member 2)
- AKR1C1 (aldo-keto reductase family 1 member C1)
- ARID5B (AT-rich interaction domain 5B)
- ASNS (asparagine synthetase (glutamine-hydrolyzing))
- ASS1 (argininosuccinate synthase 1)
- ATF3 (activating transcription factor 3)
- ATG14 (autophagy related 14)
- BAG2 (BAG cochaperone 2)
- BAG3 (BAG cochaperone 3)
- BAX (BCL2 associated X, apoptosis regulator)
- BRD2 (bromodomain containing 2)
- BSDC1 (BSD domain containing 1)
- BST2 (bone marrow stromal cell antigen 2)
- BTG2 (BTG anti-proliferation factor 2)
- CBLB (Cbl proto-oncogene B)
- CCDC28A (coiled-coil domain containing 28A)
- CCND2 (cyclin D2)
- CCNG1 (cyclin G1)
- CDC50B (cell division cycle 50 P4-ATPase accessory subunit B)
- CDK7 (cyclin dependent kinase 7)
- CDKN1A (cyclin dependent kinase inhibitor 1A)
- CES2 (carboxylesterase 2)
- CFB (complement factor B)
- CITED2 (Cbp/p300 interacting transactivator with ED-rich tail 2)
- COBLL1 (cordon-bleu WH2 repeat protein like 1)
- COQ8A (coenzyme Q8A)
- CRYAB (crystallin alpha B)
- CYFIP2 (cytoplasmic FMR1 interacting protein 2)
- CYP51A1 (cytochrome P450 family 51 subfamily A member 1)
- DAPK1 (death associated protein kinase 1)
- DDB2 (damage specific DNA binding protein 2)
- DDIT3 (DNA damage inducible transcript 3)
- DHRS7 (dehydrogenase/reductase 7)
- DLK1 (delta like non-canonical Notch ligand 1)
- DNAJB1 (DnaJ heat shock protein family (Hsp40) member B1)
- DNAJB6 (DnaJ heat shock protein family (Hsp40) member B6)
- EIF2S3 (eukaryotic translation initiation factor 2 subunit gamma)
- EIF4B (eukaryotic translation initiation factor 4B)
- ELP1 (elongator acetyltransferase complex subunit 1)
- FAM117A (family with sequence similarity 117 member A)
- FAS (Fas cell surface death receptor)
- FDXR (ferredoxin reductase)
- FNBP1 (formin binding protein 1)
- FOLR1 (folate receptor alpha)
- FOSL2 (FOS like 2, AP-1 transcription factor subunit)
- FTH1 (ferritin heavy chain 1)
- FXR1 (FMR1 autosomal homolog 1)
- GABARAPL1 (GABA type A receptor associated protein like 1)
- GADD45A (growth arrest and DNA damage inducible alpha)
- GAS6 (growth arrest specific 6)
- GDPD5 (glycerophosphodiester phosphodiesterase domain containing 5)
- GJA1 (gap junction protein alpha 1)
- GLUL (glutamate-ammonia ligase)
- GNS (glucosamine (N-acetyl)-6-sulfatase)
- GOLGA8B (golgin A8 family member B)
- GPNMB (glycoprotein nmb)
- H1-2 (H1.2 linker histone, cluster member)
- H2AC6 (H2A clustered histone 6)
- H2BC5 (H2B clustered histone 5)
- HOXB2 (homeobox B2)
- HSP90AB1 (heat shock protein 90 alpha family class B member 1)
- HSPA1A (heat shock protein family A (Hsp70) member 1A)
- HSPA4L (heat shock protein family A (Hsp70) member 4 like)
- HSPA6 (heat shock protein family A (Hsp70) member 6)
- HSPA8 (heat shock protein family A (Hsp70) member 8)
- HSPH1 (heat shock protein family H (Hsp110) member 1)
- HTR2B (5-hydroxytryptamine receptor 2B)
- IFITM1 (interferon induced transmembrane protein 1)
- ISCU (iron-sulfur cluster assembly enzyme)
- JAM3 (junctional adhesion molecule 3)
- KCNH2 (potassium voltage-gated channel subfamily H member 2)
- KIZ (kizuna centrosomal protein)
- LETMD1 (LETM1 domain containing 1)
- LOXL1 (lysyl oxidase like 1)
- LRPPRC (leucine rich pentatricopeptide repeat containing)
- MAOA (monoamine oxidase A)
- MDM2 (MDM2 proto-oncogene)
- MFAP5 (microfibril associated protein 5)
- MTSS1 (MTSS I-BAR domain containing 1)
- MXI1 (MAX interactor 1, dimerization protein)
- NDRG1 (N-myc downstream regulated 1)
- NEFH (neurofilament heavy chain)
- NEU1 (neuraminidase 1)
- NUPR1 (nuclear protein 1, transcriptional regulator)
- NXN (nucleoredoxin)
- OSBPL2 (oxysterol binding protein like 2)
- OSBPL9 (oxysterol binding protein like 9)
- P3H2 (prolyl 3-hydroxylase 2)
- P4HA2 (prolyl 4-hydroxylase subunit alpha 2)
- PBXIP1 (PBX homeobox interacting protein 1)
- PDCD4 (programmed cell death 4)
- PDIA3 (protein disulfide isomerase family A member 3)
- PEG3 (paternally expressed 3)
- PLEKHM1 (pleckstrin homology and RUN domain containing M1)
- PLTP (phospholipid transfer protein)
- PLXNB2 (plexin B2)
- POLR1D (RNA polymerase I and III subunit D)
- QPRT (quinolinate phosphoribosyltransferase)
- RABGAP1L (RAB GTPase activating protein 1 like)
- RAPGEF2 (Rap guanine nucleotide exchange factor 2)
- RCN1 (reticulocalbin 1)
- RGS1 (regulator of G protein signaling 1)
- RGS2 (regulator of G protein signaling 2)
- RND3 (Rho family GTPase 3)
- RORA (RAR related orphan receptor A)
- RPL28 (ribosomal protein L28)
- RPL31 (ribosomal protein L31)
- RPS27L (ribosomal protein S27 like)
- S100A8 (S100 calcium binding protein A8)
- SCUBE2 (signal peptide, CUB domain and EGF like domain containing 2)
- SELENOP (selenoprotein P)
- SERPINF1 (serpin family F member 1)
- SERPINH1 (serpin family H member 1)
- SESN1 (sestrin 1)
- SLC11A2 (solute carrier family 11 member 2)
- SLC2A3 (solute carrier family 2 member 3)
- SLC39A14 (solute carrier family 39 member 14)
- SNX6 (sorting nexin 6)
- SOX4 (SRY-box transcription factor 4)
- SP140L (SP140 like nuclear body protein)
- SPATA20 (spermatogenesis associated 20)
- SPR (sepiapterin reductase)
- ST13 (ST13 Hsp70 interacting protein)
- ST6GAL1 (ST6 beta-galactoside alpha-2,6-sialyltransferase 1)
- STAR (steroidogenic acute regulatory protein)
- SULT1A1 (sulfotransferase family 1A member 1)
- SUSD4 (sushi domain containing 4)
- TNFRSF10B (TNF receptor superfamily member 10b)
- TNNC1 (troponin C1, slow skeletal and cardiac type)
- TOX (thymocyte selection associated high mobility group box)
- TOX3 (TOX high mobility group box family member 3)
- TRIM22 (tripartite motif containing 22)
- TTC39A (tetratricopeptide repeat domain 39A)
- TUSC3 (tumor suppressor candidate 3)
- USP3 (ubiquitin specific peptidase 3)
- WSB1 (WD repeat and SOCS box containing 1)
- XIST (X inactive specific transcript)
- YPEL5 (yippee like 5)
- ZMAT3 (zinc finger matrin-type 3)
- ZNF331 (zinc finger protein 331)
- ZNF91 (zinc finger protein 91)

Decreased expression (227):
ADAM19, SHCBP1, LMO2, GNG11, F2RL1, PLAUR, SLC20A1, AREG, VGLL4, NBN, MCM10, ID3, TM4SF1, PTPN12, GATM, HLA-DRB1, LAMB1, MYBL2, PLPP2, GINS2, STC1, HLA-DQB1, PITPNC1, PDGFRA, MKI67,
TOP2A, CST6, TMX4, KIF14, COL13A1, CDKN3, CALD1, PSIP1, THBS1, BIRC5, AURKB, MGP, RRM2, CCNE2, FEN1, THBD, TSPAN4, SMOX, VCAN, EFNB2, ADRB2, EMP1, FOSL1, BRCA1, IL13RA2,
SERPINE2, ASF1B, ANO1, TGFBI, TIAM1, ATXN1, COL4A2, DPY19L1, MSN, NUSAP1, INHBA, FZD7, SPC25, JADE2, LEF1, PMP22, CCND1, KIF18B, LMNB1, PMEPA1, PCSK1, CDC6, RMI1, MMD, PHLDA2,
NTM, HLA-DPB1, BCAR3, SFRP1, TACC3, COL4A1, IMPA2, IGFBP7, CDH11, SPARCL1, MAP7, HMGA1, S100B, EGR3, PLK1, ITGA6, CDK1, GRIA2, DOCK4, RNASEH2A, OSBPL10, C1QTNF3, CEMIP2, ID1, INAVA,
CEP55, PHLDA1, HLA-DPA1, ST3GAL5, MCM4, SERPINA3, CDCA3, DCK, CBFB, CSGALNACT1, HLA-DMA, CDH19, CCN1, LMCD1, JAG1, NES, NRN1, STK17A, RAB31, APOLD1, DYNLT3, NAV3, FABP5, EPHA2, UPP1,
MARCKSL1, SORL1, FABP4, SPARC, FOXM1, DTL, NEIL3, CCDC85B, NETO2, SRPX, SYNM, PLAT, HES1, CST1, AKAP12, CENPU, ETV1, DCBLD2, MTCL1, ALDH1A3, CD74, ZWINT, IER2, IGFBP3, CKLF,
GAS7, MEGF9, NRGN, UBE2C, NRP1, CCNF, QPCT, ELK3, SOX9, HMGA2, IER3, AMDHD2, ETV5, YKT6, FADD, CMTM6, MGLL, EDNRB, NCAPG, ENO1, KHDRBS3, FABP7, CXCL14, DUSP4, RNF128,
TGFA, WWTR1, LIF, NT5E, HJURP, SPATS2L, TNC, PLAU, HLA-DRA, CHSY1, PRKD3, NQO1, TCL1A, TSPAN5, TIPARP, EREG, CCN2, PPARG, CDK2, ASPM, ASPH, ATAD2, ITGAE, CENPA, COL9A3,
RBMS1, TRIB2, CD24, IGFBP4, DUSP6, ANK3, SNAI2, CCNA2, IGF2BP3, SPRY2, MELK, ACP6, SPRY4, P2RX5, NET1, TIMP3, H2AX, TPX2, CDCA4, DKK1, TLR4, STX1A, CDC25A, POSTN, HOPX,
CAMK2N1, HHEX
